FLT4 knockdown 96h A549
Homo sapiens, Enrichr library L1000 Kinase and GPCR Perturbations

Set type: genes differentially expressed after knockdown, knockout, mutation or overexpression of the named gene
Resource: https://clue.io/

Up-regulated or higher (300):
ABCC8 ABHD18 ACKR2 ADAMTS2 ADAMTS6 ADAP2 ADCY9 ADPRH ADRA2B AGO4 AGPAT4 ANO2 AP1G2 ARHGAP24 ARHGEF12 ARHGEF38 ARSB ASIC2 ASMTL-AS1 ATXN7L3B AVPR1A BCO1 BMP8A BPNT1 BTK
C2 C5AR2 CAMK2A CAPN2 CARTPT CASS4 CCDC30 CCR3 CCR4 CD300C CDC14A CDKN2A-AS1 CELA3A CEP164 CERNA1 CHRNA4 CISD1 CLCN6 CLDN14 CLIC2 CMA1 CNOT4 COL21A1 COL8A1 COLGALT2
CORT CPA4 CREBBP CRHR1 CRIM1 CRYBA1 CRYBA2 CSDC2 CSF1 CST2 CXCL13 CYP4F11 DCAF13 DENND2B DHRS1 DIPK1A DNAAF1 DNAH2 DNASE2B DOCK5 DOP1A DRC11 DRD5 DRP2 DUSP11
DYRK1A EDA EEA1 EFEMP2 ERAP2 ERBB3 ERCC3 ERICH1 FAM135A FAM76A FARP1 FBXW10B FGF1 FGF4 FGF7 FLJ20712 FOXN3-AS2 FPGT FRMD4B GALR2 GCKR GH1 GHRHR GJD2 GRIK3
GSTM5 GUCY2F H2AC11 H2BC17 H3C6 H6PD HDAC11 HECW1 HLA-DOA HLX HOMER3 HOXA2 HPR HR44 ID4 IKZF3 IL12RB1 IL1RAPL2 IL26 IL5RA IRX5 ITIH3 KCNA10 KCNA6 KCNC1
KCNH1 KCNJ10 KCNJ5 KCNQ3 KLF5 KLF6 KPLCE KRT83 LGALS13 LOC100093698 LOC100130331 LOC100130741 LOC100505870 LPAL2 LRRC3 LRRN2 LTB4R2 LY6G6E MAP3K19 MAPK4 MAPK8 MAT2A MAU2 MC2R MCM3AP
MEAK7 MGAT4C MIP MMP27 MRNIP MTCH1 MTNR1A MTSS1 NAA60 NAB2 NALF2 NCR1 NECTIN1 NEU3 NEUROD4 NEUROG2 NFATC4 NFKB2 NOX3 NPHP1 NPIPB3 NPPA NRDE2 NRL NTF3
NTN1 OLAH OLIG2 OPN1SW OPRK1 OS9 OTOF P4HTM PANX1 PCDHA9 PCDHB8 PDE1C PDIA2 PDX1 PEX12 PFKFB1 PHAF1 PIK3R5 PITX3 PLCB2 PLXNB1 PLXNB2 PML POFUT2 POLR2J4
POU3F1 PRAMEF12 PRDM10 PREX2 PRLH PROP1 PSG3 PSG7 PTGER4 PTPN21 PTPRG PTPRJ PTTG2 PVT1 PYHIN1 RAB3GAP1 RAC2 RAP2B RARS1 RASA3 RASGRF1 RBPJ RHBDL1 RMC1 RNASE6
RNF19A ROCK2 RXFP3 SCAMP5 SERPINA3 SH3TC2 SHH SLC10A1 SLC17A4 SLC26A1 SLC26A10P SLC2A4 SLC38A7 SLC49A3 SLC4A5 SLC7A4 SLC9A3 SLFN12 SMAD5-AS1 SMG9 SP100 SPATA2L STEEP1 SUGP1 TAAR5
TAF4B TAP1 TAS2R1 TAS2R16 TECTA THRB TIAM2 TLL2 TNFRSF10D TNFRSF11B TNNI3 TOB2 TOP3B TP53AIP1 TPH1 TRAPPC6A TRBV10-2 TRHR TRIP11 TRPC2 TRPC3 TRPM1 TSPY1 TSSK1B TUBGCP4
TXNIP USH2A USP34 UTS2 VENTXP1 WDFY3 WDR25 WDR70 WT1-AS ZFHX2 ZFP30 ZKSCAN1 ZKSCAN5 ZMYM4 ZNF140 ZNF180 ZNF253 ZNF335 ZNF343 ZNF391 ZNF44 ZNF493 ZNF675 ZNF770 ZSCAN9

Down-regulated or lower (300):
ABCB8 ABCG4 ABHD17B ABI2 ABRAXAS2 ADCK2 ADGRF5 ADNP2 ADSL AIMP2 AKAP11 ALDH1A1 AMH ARFGAP2 ARHGDIB ARK2N ATF1 ATP2C1 ATP5F1C ATP5PF AVP B4GALT4 BIRC5 BLOC1S1 BRCA1
BRIX1 C16orf95 C1QBP CAD CAMTA1 CAP1 CAPN10 CAPN5 CARM1 CCSER2 CCT4 CCT5 CD96 CDC20 CDC42 CDKN3 CENPA CENPI CENPM CEP43 CFAP45 CFL1 CFTR CHEK2 CIAO1
CLN6 CLUH CMC2 CNGB3 CNIH3 COL18A1 COPS7B CR2 CRABP1 CRABP2 CRK CSRP2 CSTF1 CSTF2 CTAGE9 DBNDD1 DCAF8 DCTN5 DDX47 DDX50 DEGS1 DEPDC1 DHRS12 DLGAP5 DNAJC1
DNAJC9 DPF3 DUSP26 E2F1 ECSIT EEF1A2 EIF4G2 ELP1 EPHB4 ERCC6L ESPN ETNK2 FH FNDC8 FOXM1 FRMD8 FTL FUZ FYCO1 FZR1 GABPA GNB2 GOLGA7 GPATCH2 GPR25
H2AX H2AZ1 HADHB HCRT HDAC6 HMGB3P1 HNRNPDL HNRNPM HOXA7 HSPA5 IDI1 IGSF3 IKZF5 IQCC KANK3 KAT6A KCNC2 KCTD7 KDM5B KIF18A KIF20B KIF23 KIF24 KLKB1 KMT5A
KPNA2 KPNB1 KRABD4 KRT32 LARS2 LHX5 LIMK1 LOC100507009 LSM12 MAP4 MBD5 MBNL1 MCTS1 ME1 ME2 MEX3D MIF MLEC MPL MPP1 MRM1 MRPL4 MRPL44 MRTO4 MTG1
MVD MYBPC3 MYCBP2 MYLK3 NAA80 NARS1 NAT9 NCAPG2 NCLN NDUFA7 NME1 NOL8 NOL9 NOX5 NPHS1 NRF1 NTAQ1 NUDT1 NUP107 NUP214 NUP37 NUP62CL OAZ1 OPRL1 OTUD3
OTUD4 PARG PARP6 PCLAF PDE6G PFAS PHB2 PHF7 PIK3C3 PIK3R2 PITPNA PLA2G3 PLIN2 PLK1 PLK4 PNPLA2 POLB POLE2 POLQ POLR2C POLR2L POLR3K POP1 POU5F1P3 POU6F1
PPID PPIH PPM1G PRKCG PRKRA PRRC2A PSD4 PSMB6 PSMG1 PTPA PUS1 PVRIG RAN RBM34 RIF1 RMI1 RMND5B RNASET2 RNMT RPL23AP53 RPL27A RPP30 RPS28 RRP7A RRS1
SAV1 SDHA SDHB SEPTIN9 SFI1 SHBG SLC16A5 SLC2A4RG SLC37A4 SLC38A2 SLC45A2 SLC5A2 SLC5A5 SMARCD1 SMC2 SNAPC5 SNX6 SOX18 SPDL1 SPEF1 SPON2 SQSTM1 SRSF2 SRSF7 ST20
STMN1 STOML2 SYDE1 SYT2 SZRD1 TASOR TAT THAP4 TIMELESS TKT TLE6 TMEM106B TMEM126B TMEM248 TMEM62 TMPO TMSB10 TNFSF12 TNPO2 TNPO3 TOP3A TRAPPC3 TRIP13 TROAP TUBA3C
TYMS UBE2D1 UBE2O UBXN2B UCHL5 UMPS UNC119 UNC119B UNC5C UPB1 UQCR10 URB2 URGCP VIM WAPL WDR4 WDR76 XPOT YIPF1 ZNF32 ZNF484 ZNF646 ZSCAN12 ZSWIM8 ZWINT
